Set: BRD-K73497584
Species: Homo sapiens
Database: Harmonizome dataset LINCS L1000 CMAP Chemical Perturbation Consensus Signatures
Set type: small molecule perturbation
Association: gene-small molecule associations by differential expression of gene following small molecule perturbation
Measurement: gene expression by L1000 assay

Increased expression (286):
PEPD, ZNF768, CACNG5, GRTP1, TRAF4, GSTZ1, MAPK8IP3, ESF1, FAM131A, GNA11, CCDC85B, PPP4C, G0S2, TWF2, WASL, PXDC1, BMERB1, FOXI1, APOA4, GPR37L1, LRP6, PCDHB13, DEXI, PCDH9, NTS,
CUL9, SLC6A20, LSM5, PCDHGA3, RALGDS, PNPLA3, LMNA, ASIC4, NCOA3, CLDN5, PSMD13, PDE9A, METRN, DLST, PCDHGA10, CXCL5, CSNK1G2, TM4SF20, SGTA, CCT6A, ABCC2, GCKR, STK11, EXTL1, MATN1,
CLCF1, CCR6, RGS6, TMEM106B, ZNF3, STUB1, GMCL1, CDK10, CHRM4, RIMS1, ETV5, CIDEC, GPD1, RXRB, HNF4A, NRN1, CLDN14, PAPPA, CLSTN3, NOS2, ATP6V0A4, HYAL1, GRAP2, KAT6A, FASTKD4,
TSSC4, POLR2H, ADAM15, ARL6IP4, ADAM9, CCL21, CENPB, PAX7, KAZN, GTF3C5, CACNA1G, TFF2, MAPRE3, ENG, SLC67A1, GPR173, TOR3A, FOXA2, SPTB, MPG, STAG2, CXCL8, DVL1, DUSP6, EIF2B5,
BET1L, CPTP, OPRL1, ANKMY1, TNK2, EIF3B, ZBTB18, DNASE1, APC2, DNASE1L2, ABHD17A, CPPED1, DYRK1B, TMEM259, ADGRB1, RAD23A, CHST12, KANK3, ANKRD2, WWC2, ZIC1, PDZD7, ONECUT2, SLC12A4, ZNF12,
ETV1, SOAT2, NDRG2, RHBDD3, MAPKBP1, NCR3, CCND3, PLLP, MTTP, TSPAN5, TRIM31, BMX, ZNF148, RHOT2, NGF, DEAF1, TNKS2, NISCH, PDLIM2, ISG20L2, PPIL6, ABCC3, PCDHB6, RBL2, AHSG,
ADORA1, SIPA1, CX3CL1, ARHGAP4, EMILIN1, DLGAP4, ENPP1, AHDC1, TIPRL, IFNW1, POLD2, DDX51, PAK2, OPRD1, KCNJ9, AVL9, CACNA1B, PCDHGC3, ANKRD53, PLCH2, DAPK3, DUS2, APOB, NEUROD1, S100A3,
TUFM, LIF, JUN, B4GALT2, EIF4A1, IGFBP1, MAP1LC3C, EML2, CACNG4, WIPI2, HYAL2, RUSF1, NMT1, ARPC1B, GOLGA7, F2, KIFC1, SDC2, EPN2, CLASRP, MPPED1, NPM3, RHBG, TOP2A, MYH13,
NFAT5, REM1, SKI, MAP1B, RAB31, PSKH1, HGFAC, PKLR, YES1, IL17RC, CHPF2, DENND6B, SLC25A10, AANAT, LRRC40, PRKAR1B, OXCT2, BLTP2, BMP10, SLC27A5, ZBTB16, CR2, C1orf216, SLC38A7, INTS15,
PPP1CB, CD2BP2, PLA2G2E, CTNNBIP1, VPS37B, CNMD, IGFBP2, TIPARP, PCDHB12, KLF15, RAD9A, SPHK1, NSMF, KIRREL1, WSB1, SLC16A7, HNF1A, LSG1, CAMKK2, HAS2, EGR1, CLCN7, EEF1AKMT2, XAB2, SH2B2,
DRG2, MOGS, DOHH, CLCNKB, GAS8-AS1, KLHDC4, CNKSR1, SNX4, MSI1, LGALS14, RAPGEF1, LMTK1, DGKZ, RAP2A, FGF14, CBX3, PNMA3, HS6ST1, OXT, ANXA4, ZBTB38, TLX2, TLE2, RGS3, NKIRAS2,
TMPRSS6, KBTBD2, TFAM, TMEM231, TNFAIP1, OR10H1, HNRNPA3, OBP2A, MMP14, FZD8, PIK3C2A

Decreased expression (242):
SEC61A2 RBM6 PTGES3 ARHGAP1 CARD8 QDPR MAN2B2 HLA-DRA IQGAP1 PARP6 POLA1 DGKE KLF8 SP140L PAAF1 DCAF17 ALDH3B2 PTMA NXPE3 MAGEA4 CD74 UBAP2 RAP1GDS1 QRICH1 CDCA4
PKP2 HLA-DPA1 HBS1L ZFX RHOA NR2C2 IARS1 FAF2 KAT7 TESMIN ALDH7A1 VAV3 ZFP64 ARAP2 PARP16 FHOD3 SRP14 ZNF304 RPL12 MAGEA10 SCTR PHC1 HLA-DRB1 ZSCAN9 CACNA1D
CDC16 ACOX3 ZNF227 LETM1 STARD5 CEP55 ZNF552 CYP2J2 MANBA ASXL2 ZBTB39 APBB2 ZBTB3 TLR3 ZC3H4 BMP2K KLHL9 SCUBE2 NOL8 UPF2 PDZD8 CCN3 MRPS18C SATB2 INTS14
PNRC1 MYOF R3HDM1 PJA1 FMO1 AP4S1 SPATA7 FYCO1 SH3GLB1 ACVR2B-AS1 ARHGAP15 HSPB1 ANO10 NXPE4 IFIH1 MAPRE1 ZNF571 P2RY14 ENDOU DROSHA LRP2 RFC1 SAE1 AQR SSR4
ZNF16 GDI2 TADA2A RNF130 WFS1 ALAD C9orf40 EPM2A MGAM STOM TNS1 RNF10 FTO WNK1 NOL9 MYCN PTEN MED13L CNTLN ANO3 RUNDC3B SLC25A23 SPINK5 ZNF529 CPA3
JADE3 ALG13 ALDH5A1 HNRNPC MCCC2 PCTP SMG8 SULT2B1 PAIP2B GNRHR NEK4 FGF1 SLC22A11 CFLAR KL NHEJ1 IK TMEM35A ZSCAN32 PIEZO2 SNHG20 EPN3 MTAP SFMBT1 EIF3H
HTR4 NOP10 DMD CXCL10 THAP10 HSPA1L ATP5PD CYP11A1 SPCS1 FAF1 TMEM140 PRDX6 TPSAB1 GAB1 MARS1 EPB41L4A ARID5B KCNAB1 ZFYVE26 LOC100130331 ADGRG1 MDC1 ZNF675 MAP2K5 GLE1
TGIF1 GPRASP3 MORF4L2 ZC3HAV1 RAD52 BNC2 FOXJ2 MS4A2 HSD17B4 PHLPP2 SPG21 ZNF804A CTLA4 PLPPR4 GLRX5 TMEM144 PTENP1 TRIP12 NR3C2 PPP3CA SEC31A JCHAIN UBA52 SSPN ZBTB40
MAT2B RBM5 PGAP4 IGBP1 CD53 PCLO TTLL7 NT5C3A ADAMTSL3 CEP83 KCNJ2 KMO HLA-DQA1 HPSE ZNF83 PIP4K2A TDP1 VPS35 DET1 DNAJA1 RAD51 ASB7 AHNAK COX6A1 BCL11A
MMP11 ZNF816 ACE2 RPL6 HABP4 VPS33A NFX1 CD86 ACTR8 CRKL MAL SBNO1 OPHN1 FERMT1 ORC1 SMARCC1 FIG4
